Organism: Homo sapiens
Source: Harmonizome dataset LINCS L1000 CMAP Chemical Perturbation Consensus Signatures
Set type: small molecule perturbation
Association: gene-small molecule associations by differential expression of gene following small molecule perturbation
Measurement: gene expression by L1000 assay

Increased expression (3):
- OLAH (oleoyl-ACP hydrolase)
- DHDDS (dehydrodolichyl diphosphate synthase subunit)
- MTNR1A (melatonin receptor 1A)

Decreased expression (12):
MEF2C, COPB2, GRIN2A, U2SURP, WFDC1, PLS1, PAFAH1B3, PCDH7, PPP1R12B, MTSS1, GDAP1, RASL12

Gene list: BRD-K48752687
